Organism: Rattus norvegicus
Source: Enrichr library DrugMatrix
Set type: genes differentially expressed in rat or human cells and tissues after a compound
Resource: https://ntp.niehs.nih.gov/drugmatrix/

Up-regulated or higher (300):
Lsr, Hacl1, Optn, Rpl29, Manf, Samm50, Gars1, Rpl6, Scarb1, Oas1k, Hmgcs1, Zfp36l1, Slc22a18, Stap2, Svip, Tmem11, Txn1, Dhrs7, Plin3, Fads1, Fkbp11, Vmp1, Psmc2, Pemt, Pip4p1,
Usp18, Nudt7, Cyp51, Ndufa3, Apoa5, Trappc6a, Pdk4, Hpn, Stard10, Btf3, Nfe2, Vrk3, Grpel1, Psmb4, Rps6, Glyatl2, Tmem97, Pgap6, Acox1, Ndufb8, Prelid1, Pcbp1, Sigmar1, Eif4a1, Ppp2ca,
Pmvk, Gpnmb, Sqle, Hmgcr, Acaa2, Rai14, Puf60, RGD1565157, Tmem254, Aacs, Psma6, Fabp7, Retsat, Mvd, Idi1, Rpl39, Orm1, Acsl4, Use1, Cdh1, Aldh3a2, Tceal9, Atp5f1d, Sar1b, Rps20,
Apoa1, Isyna1, Nme2, Ldha, Psmb3, Dusp11, Hspe1, Timcc, S100a16, Afg3l2, Npm1, Psma5, Slc3a2, Vdac3, Bex3, Tgif1, LOC120102456, Eif3g, Rps19, Cox7b, Clu, Pnpla2, Gng13, Iars1, Fahd2a,
Ube2f, RGD1563521, Ctsd, Tmem14c, Tuba1b, Ssr2, Snw1, Tpt1, Cidea, Akr1a1, Mat1a, Vdac2, Cdv3l1, Comtd1, Sub1, Tprg1l, Pnrc1, Pdcd2, Aifm1, Timm17a, Shmt2, Col4a1, Fbxw5, Hspb8, Wdr12,
Comp, Rsad2, Rps10, Kcna2, UGT1A6, Msmo1, Sc5d, Aig1, Rps11, C5h1orf50, Ehhadh, Ldhal1, Timm13, Gpx2, Psmb7, Manba, Rab11a, Klf6, Serpina3n, Ppp1ca, Eif2ak4, Guk1, Gadd45a, Mvk, Ndufs2,
Lactb2, Etf1, Mfge8, Nptxr, LOC679725, Myd88, Rpsa, Pawr, Ubqln1, Ndufv2, Gc, Cpt1a, Cavin3, Cstb, Cox17, Enc1, Mfsd2a, Hadhb, Fasn, Ctsl, Anpep, Tnfrsf12a, Cox7a2l, Acadvl, Comt,
Acss2, Rpl32, Crat, Hp, Lss, Amfr, Cd63, Plpp2, Psmc4, Ppcs, Fabp1, Perp, Odc1, Fabp2, Fkbp1a, Hspa8, Secisbp2l, Adtrp, Acaa1b, Me1, Rrp7a, Ebpl, Taldo1, Hsd17b10, Pgp,
Gdi2, Rexo2, Mrps27, Psmd4, Exosc4, Rnaset2, Hsd17b7, Sptbn1, Mbl1, Rabep1, Decr1, Psme2, Acta2, Mrpl17, Sult1a1, Rpl10a, Tarbp2, Pabir1, Cyp17a1, Swi5, Cyb5b, Tat, Atp5f1c, Psmd12, Commd6,
Btg2, Ube2l6, Ccng1, Ifrd1, Katnbl1, Elovl6, Nrbp2, Vkorc1, Jpt2, Vps51, Immt, Hnrnpk, Churc1, Psmb9, Myadm, Cxcl10, Acadl, Cxadr, Rbis, Psma4, Timm8a1, Pebp1, Acbd6, Nsdhl, Fdft1,
Ran, Asic3, Psmd2, Ebp, Pold4, Cyp3a18, Tagln2, Atp5mc3, Iah1, Mrps5, Usp5, Tbca, Acsl3, Rps17, Pnp, Acly, Pck1, Abcd3, Sult1e1, Egln1, Mpnd, Copz1, Mrnip, Park7, Chchd3,
Rbm8a, Eif2s1, Alb, Fads2, Lgals3bp, Epcam, Ninj1, Mrps12, Npc2, Slc25a30, Dhdds, Dstn, Rras, Rdh11, Mgmt, Cast, Atp5po, Irf7, Clpp, Psmd13, Arf4, Echdc1, Slc34a2, Depp1, Gsta3

Down-regulated or lower (300):
Pdia4, Dgat2, Plpp3, Ctsc, Nt5e, St3gal6, Isca2, Abat, Hibadh, Ugt2b15, Cxcl12, Tst, Urod, Pyroxd2, Egfr, Inhbe, Cyp2a2, Slc25a20, Pts, Gbe1, Gstm1, Zfand6, Hao2, Fmo1, Maob,
Prg2, Tfrc, Pxmp2, RGD1565889, Tars1, Tmed9, LOC120101643, Echdc2, Slco1a1, Gnmt, Uso1, Dio1, Tmem256, Slc39a8, C4bpa, Ivd, Gucy1b2, Nme3, Rbp1, Plg, Gys2, Echs1, Itih3, Gnpnat1, Vegfa,
Kmo, Eif5, Slc46a1, Ppa1, Dpys, Carhsp1, Tmed7, Serpind1, Acox2, Psmg1, Napa, Phb2, Cisd1, Gamt, Znrf1, C9, G6pc1, Serping1, Ca3, Dpyd, Rpl10, Azgp1, Crem, Oaf, Slc37a4,
Dcxr, Nrep, Creg1, Papss2, Gk, Sult2a1, Bckdhb, Gsta2, Atp5mc2, Pgk1, Tsc22d1, S100a9, Stt3b, Mtarc2, Mcee, Cyb5a, Tsku, Selenbp1, Rarres2, Ang, Mrpl18, Sdhd, Nfe2l2, Glod5, Tcp1,
Pklr, Srsf11, Babam2, G0s2, Akr7a3, Nqo1, Slc10a1, Abhd14b, Otc, Sdc2, Pgrmc1, Haao, Ddc, Gstt3, Pdia3, Snrnp25, Alas2, Glul, Hsd17b6, Clp1, Stmp1, Cd302, Csad, Ugdh, Akr1c14,
Hrg, Adhfe1, Fmo3, Rbm10, Kynu, Apoa2, Nlrp6, Enpp2, Cideb, Mlycd, Cxxc5, Gckr, Hmga2, Msrb1, Prodh2, Cul3, Emc3, Hsd17b2, Dhtkd1, Rpl12, Aldh6a1, Serpina11, Gclc, Cpb2, Aspg,
Prph, Cyp2c6, Pah, Sdf2l1, Cyp4f6, Sccpdh, Fbp1, Lrp1, Ctdsp1, Cyp2c22, Rab29, Ibsp, Insig2, Tacr1, Anxa1, Aadac, Slco2b1, Nlgn2, Naxd, Abcb6, Serpina10, Nit2, Grhpr, Abcc6, Bri3,
Apoc1, Ftcd, C3, Snx3, RGD1564906, Pttg1ip, Ei24, Canx, Khk, Cox5a, Cdc50a, Apcs, Serpina3m, Fcna, Acadm, Pon2, Klkb1, Cpq, Cyp7a1, Lcat, Rida, Fgb, Crym, Adi1, Eci3,
Enpp1, Sdhb, Abcb11, Slc38a3, Clpx, Acy1, Rnls, Mpc1, Cyp2e1, Pbld1, Cyp3a23-3a1, Hspa5, Acsl1, Adora3, Trap1, SULT1C1, Pon1, Slc19a2, Stmn1, Serpina3c, Tbce, Qprt, Ppp1r3c, Ahcy, Cops9,
Cfi, Eif4g2, Arap1, Selenop, C4bpb, Cyp2f4, Mgst1, Itih4, Ephx1, Pccb, Stac3, Spp2, Ces1e, Ethe1, Sert1, Calm2, Srd5a1, Rmnd5a, Cdip1, Ugp2, Gck, Serp1, Popdc2, Mdh2, Cth,
Notch2, Mgat4b, Prodh1, Apoe, Gjb1, Cp, Cdo1, Csrp1, Vtn, Bkgd, Dhrs3, Map2k5, Cd14, Lman1, Abcc2, Prdx1, Alad, Il1rap, Hnrnpm, Tram1, Urah, Amacr, Wbp1l, Asgr1, Pigr,
Marchf6, Cyp2c11, Alcam, F5, Ces1c, Baat, C5l1, Xpo7, Rnase4, Hal, Spcs3, Adh1c, Dab2ip, Osgin1, Ca5a, Pecr, Diaph1, Kank1, Avpr1a, Mrpl28, Lypla1, Macrod1, Polg2, HSD3B, Ammecr1l

Gene set: Lovastatin-450 mg/kg in Corn Oil-Rat-Liver-5d
